# Genes Down-Regulated In Sst/Npy-expressing Interneurons Of zQ175DN Vs WT PMID32681824

Organism: Mus musculus
Source: Enrichr library HDSigDB Mouse 2021
Set type: gene signatures collected for Huntington's disease research
Resource: https://www.hdinhd.org/

Genes (374):
Abcb7, Abhd18, Abhd6, Acbd5, Adcy5, Adcy8, Aebp2, Aff2, Ahctf1, Ahcyl2, Ahi1, Aig1, Ak5, Akap11, Akap9, Akt3, Ankhd1, Ankrd44, Ap2a2, Apc, Ar, Arhgef12, Arhgef7, Arnt2, Asb8,
Atf2, Atp1b1, Atp6v0b, Atrn, Baz1b, Bcr, Brd1, Brinp2, Btbd9, Btf3l4, Btrc, Cacna2d1, Cacnb3, Cadm1, Cadps2, Camk2a, Camk2b, Camk2d, Camk2n1, Camkk2, Camkv, Carmil1, Ccdc85a, Ccdc88a, Ccny,
Ccser1, Cdc42se2, Cdh11, Cdh9, Cdkl1, Chd1, Chd2, Chsy3, Cit, Clasp2, Cnot4, Cntnap3, Colec12, Cox6a1, Cpeb4, Cpne5, Cst3, Cul3, Cyfip2, Dapk1, Dcaf5, Ddx39b, Dennd1a, Dennd5b, Dennd6a,
Dgke, Dlc1, Dlst, Dmxl2, Dnajc7, Dot1l, Dpp10, Dpyd, Drd1, Dscam, Dtnb, Eefsec, Eif2b4, Eif5b, Emc4, Ep400, Epb41l1, Epha10, Epha4, Epha5, Erc1, Erp44, Evi5, Exoc5, Ezh1,
Faf2, Fam13c, Fam193a, Fbxl20, Fbxw7, Fgd4, Fgf13, Flrt2, Frmpd3, Fstl5, Fus, Fxyd6, Gaa, Gabrb2, Galnt11, Garem1, Gfpt1, Ggt7, Gkap1, Gls, Glud1, Glyr1, Gnal, Gnao1, Gnb1,
Gnptg, Golm2, Gpatch8, Gpm6a, Grik1, Grk5, Gsk3b, Gspt1, Hdac9, Herc2, Herc4, Hivep2, Hmgcr, Hmgn1, Hnrnpa2b1, Homer1, Hs2st1, Hspa8, Htt, Ide, Il1rapl2, Inpp4a, Iqsec1, Jph4, Kansl1,
Kansl3, Kcnb1, Kcnc3, Kcnip3, Kcnmb2, Kdm1a, Kif1b, Kifap3, Klf7, Klhdc10, Larp4b, Lcor, Ldah, Lmtk3, Lnpep, Lrba, Lrrtm3, Luc7l3, Ly6h, Macf1, Map4k3, Mcc, Med12l, Med13l, Mef2a,
Megf8, Mfap3, Mgat4c, Miga1, Mink1, Mkln1, Myo9b, Naa35, Nalcn, Nck2, Ncor1, Ndfip2, Nelfb, Nexmif, Nipbl, Nktr, Nlk, Nmnat2, Nmt2, Nnat, Npy, Nrip1, Nsf, Nt5c2, Ntrk3,
Orc5, Otof, Pafah1b1, Parp8, Pbx1, Pcdh11x, Pcdh7, Pcgf5, Pclo, Pcp4, Pds5a, Pdzd4, Pdzd8, Penk, Pfkp, Phactr3, Phf1, Phip, Pik3c2a, Pik3ca, Pitpna, Pitpnc1, Pkig, Plcl2, Plppr5,
Pnisr, Pnrc1, Podxl2, Ppp1cb, Ppp1r12a, Ppp2r2d, Ppp2r5e, Ppp3ca, Ppp4r4, Ppp6r3, Prkacb, Prrc2c, Psip1, Psmb7, Ptpn12, Ptpn5, Ptpra, Ptprg, Ptprj, Pum2, Pus7, Pxk, Rab11a, Rab3c, Rabgap1,
Rabl6, Rala, Rasa1, Rasgef1a, Rbfox3, Rbm28, Rbm6, Reep5, Rgs9, Rheb, Rims4, Ripor2, Rnf169, Rnf214, Rnpep, Rnpepl1, Rps6ka3, Rsrp1, Rtf1, Rtl4, Rufy3, Runx1t1, Scaf11, Scamp2, Scarb2,
Scmh1, Scn2a, Scn3a, Scn9a, Scrn1, Sdha, Sec61a2, Sel1l, Selenot, Sema6d, Senp5, Senp7, Sh3gl2, Sh3glb1, Sh3rf1, Sh3rf3, Shtn1, Siah3, Slain2, Slc12a5, Slc1a1, Slc22a17, Slc24a5, Slc35f1, Slc4a7,
Slc7a6, Slc8a3, Slmap, Snap25, Snx10, Snx21, Snx3, Son, Sorcs1, Spred3, Sptan1, Srrm2, Sst, Ssu72, Stmn3, Stx16, Stxbp1, Swt1, Syn2, Syt14, Taf15, Taf6, Tbc1d23, Tbc1d9, Tbck,
Tenm1, Terf1, Tet3, Tex9, Thoc7, Thrb, Thsd7a, Tmcc1, Tmem179, Tmod2, Tnik, Tnrc6a, Trim3, Trim33, Trpm3, Tshz2, Tspan7, Ttc14, Ttc3, Ttr, U2surp, Ubb, Ube2h, Ube2v2, Ubn2,
Ubr1, Ubxn7, Uhrf2, Ulk2, Uqcc1, Usp14, Usp15, Vmp1, Vwa5b2, Wdr45b, Wdtc1, Wipf3, Wnk1, Xrn1, Xrn2, Yes1, Zcchc12, Zdhhc14, Zdhhc20, Zeb1, Zfr, Znrf1, Zranb2, Zswim5

Study: PMID:32681824
